BRD-K17619044
Homo sapiens, Harmonizome dataset LINCS L1000 CMAP Chemical Perturbation Consensus Signatures

Set type: small molecule perturbation
Association: gene-small molecule associations by differential expression of gene following small molecule perturbation
Measurement: gene expression by L1000 assay

Increased expression (9):
SIRT3, GPATCH8, BPHL, SUZ12, RBM25, NUP98, GNAL, TGFB3, NUP210

Decreased expression (12):
POLR2I DOC2A SH3BGRL3 TMEM147 TBCB COX6B1 RASA1 CAPNS1 ANKRD27 ZNF146 LINC00588 ADARB2
